CPC006 HA1E 24H-gant 58-10.0
Homo sapiens, Enrichr library LINCS L1000 Chem Pert

Set type: genes differentially expressed after treatment with a drug or compound
Resource: https://clue.io/

Up-regulated or higher (26):
CHRNA5, IDS, PHKA1, C1QA, IFNGR1, DBP, IL16, EPS8L1, AASS, DDX3X, KAT8, FBLN2, AKIRIN2-AS1, KDM5B, FCGR2C, DSP, ARAP2, ATP6V1E1, STUM, CYCS, ELK4, CD3E, CPNE6, OSBPL7, GTF2E2,
ADRB3

Down-regulated or lower (33):
- ADA2 (adenosine deaminase 2)
- AGXT (alanine--glyoxylate aminotransferase)
- AKR1C1 (aldo-keto reductase family 1 member C1)
- AP1S1 (adaptor related protein complex 1 subunit sigma 1)
- AP1S2 (adaptor related protein complex 1 subunit sigma 2)
- ARHGAP33 (Rho GTPase activating protein 33)
- BRCA2 (BRCA2 DNA repair associated)
- CD24 (CD24 molecule)
- CD7 (CD7 molecule)
- CSPG4 (chondroitin sulfate proteoglycan 4)
- CYP4B1 (cytochrome P450 family 4 subfamily B member 1)
- CYSLTR2 (cysteinyl leukotriene receptor 2)
- DHRS2 (dehydrogenase/reductase 2)
- EN1 (engrailed homeobox 1)
- HCG4B (HLA complex group 4B)
- HMBS (hydroxymethylbilane synthase)
- HMOX2 (heme oxygenase 2)
- IL13RA1 (interleukin 13 receptor subunit alpha 1)
- KDM3A (lysine demethylase 3A)
- KIF18B (kinesin family member 18B)
- LHFPL6 (LHFPL tetraspan subfamily member 6)
- LOX (lysyl oxidase)
- NOTCH1 (notch receptor 1)
- NRCAM (neuronal cell adhesion molecule)
- PSMC6 (proteasome 26S subunit, ATPase 6)
- PTK2B (protein tyrosine kinase 2 beta)
- RNPS1 (RNA binding protein with serine rich domain 1)
- SASH3 (SAM and SH3 domain containing 3)
- SIRT5 (sirtuin 5)
- SLC29A1 (solute carrier family 29 member 1 (Augustine blood group))
- TALDO1 (transaldolase 1)
- TANC2 (tetratricopeptide repeat, ankyrin repeat and coiled-coil containing 2)
- TRAPPC3 (trafficking protein particle complex subunit 3)
